Organism: Rattus norvegicus
Source: Enrichr library DrugMatrix
Set type: genes differentially expressed in rat or human cells and tissues after a compound
Resource: https://ntp.niehs.nih.gov/drugmatrix/

Up-regulated or higher (301):
Thada, Cxcl11, Glyatl2, Hspb6, Ctbp1, St6galnac3, Unc50, Rab11fip3, Ranbp1, Rab17, Id1, Rps6, Hdac6, Lrp2, Dao, Spp1, Slc13a2, Gadd45a, Pigr, Cdc5l, Adora3, Lrpap1, Pnpla2, Rbpms2, Spp2,
Pbld1, Ybx1, Clp1, Clpx, Tcp11l2, Slc25a10, Ppp2ca, Ahcy, Slc3a1, Plat, Tmem50b, Abcb6, Espn, C17h6orf62-ps1, Slc25a3, Tprg1l, Slc22a5, Anxa1, Acp5, Shisa5, Fbp1, Rab11fip5, Aspg, Enpep, Dhtkd1,
Tff3, Macroh2a1, Pck1, Med25, Macrod1, Nipsnap1, Fam149b1, Dpyd, Rbm10, Srsf5, Kifc1, Sult1a1, Swi5, Adtrp, Slc25a4, Anpep, Nedd4, Mapt, Slc22a2, Plpp3, HIST1H4B, Papss1, Slc17a5, Vdr, Sptbn1,
Slc27a2, Ip6k1, Atp1b3, Nherf1, Ptcd3, Pth2r, Osgin1, Rmnd5a, Sert1, Pip4k2c, Klk1b3, Tmem51, Furin, Hacl1, Pccb, Igfbp3, Calm2, Smad5, Haao, Hspa8, Ppm1b, Ibsp, Acadm, Acaa1b, Bmal1,
Cdhr5, Mllt6, Src, Tmem82, Bri3, Slc12a2, Mrps5, Gsta2, Acaa2, Hnrnpk, G6pc1, Irf7, Rab11a, Cxcl10, Acox1, Ldhal1, Slc22a12, Calm3, Tmem252, Serp1, Churc1, Tmem150a, Cnppd1, Pebp1, Adam15,
Tpt1, Lamp1, Agxt2, Acadvl, Ghdc, Anxa5, Oplah, Hp1bp3, Gnmt, Bsg, Ak2, Tacr1, Cox5a, Cyb5a, Mtarc2, Capn15, Itm2c, Mat2b, Egln1, Sdcbp, Amfr, Rhbdf1, Akr1b1, Ndrg1, Optn,
Ankrd13c, Rbp1, Srsf11, Gk, Mdh1, Vdac2, Adam10, Txnip, Minpp1, Fkbp1a, Mcrip2, Slc37a4, Klc4, Hprt1, Tsc22d1, Ivns1abp, Arl15, Clcnka, Irak2, Dab2ip, Pnrc2, Maf1, Dcn, Slc45a4, Popdc2,
RGD1564906, Hnrnpm, Glul, Kank1, Csrp1, Tst, Itgb1, Arf5, Mrfap1, Rpl10, LOC120101643, Cdh1, Epcam, Slc38a2, Eif4a1, Tspan8, Atp6v1a, Cyp2e1, Slc16a1, Rack1, Dram2, Tpcn1, Tceal9, Inhbe, Ehhadh,
Upb1, Pklr, Ftcd, Pnrc1, Spag9, Id3, Pcsk7, Cpt1a, Ugdh, Crat, Arl1, Abcb10, Pts, Slc31a2, Hnmt, Slc4a4, Ube2b, Mgll, Ctsl, Chd1l, Pttg1ip, Ldha, S100a4, Rheb, Etnk1,
Snx3, Arf4, Slc38a3, Mpst, Aadat, Vnn1, C13h1orf116, Pah, Wls, Wdr13, Rps15, Ezr, G0s2, Ppfibp1, Dapk1, Plpbp, LOC103690178, Ephx2, Gldc, Cdv3l1, RT1-DMb, Stradb, Spcs3, Gdf15, Faap24,
Pgrmc1, Ppp1cb, Psmd11, Cib1, Rpl39, Slco4a1, Tacstd2, Serpini2, Zfp36l1, Stat3, Sf3b2, Slc6a18, Guk1, Comt, Tmem50a, Cisd1, Nlgn2, Rpl10a, Lzts2, Hmga2, Cnnm3, Hadhb, Pgam1, Gpx3, Rps3a,
Snx5, Ece1, Pan3, Hand1, Nr1h4, Kiaa1191, Gamt, Lamtor1, Use1, Cxxc5, Bckdhb, Ndfip1, Nfe2l2, Ythdf3, Ciapin1, Manba, Acsl4, Acadl, Slc25a25, Cnn3, H1f0, Mfn2, Id2, Sostdc1, Kti12,
Nedd8

Down-regulated or lower (299):
Slc40a1, Usp5, Hspe1, Rps10, Gsta3, Rnasek, Rps17, Ndufa3, Hddc3, Thnsl2, Add3, Vps29, Tmlhe, Rbbp6, Cs, Abhd17c, Pdk2, Depp1, Zfp354a, Mrpl28, Ca2, Cox19, Sorbs1, Sod1, Lamtor2,
Alas2, Cavin3, Slc7a7, Atp5po, Atp5mc1, Cd74, Idh3g, Rin2, Atp5mc2, Tardbp, Acta2, HIAT1, Pyroxd2, Hsbp1, Lactb2, Mrps33, Nrep, Sub1, Trir, Ssr2, Rrp7a, Inmt, Gbe1, Umod, Atp5mc3,
Vegfa, Uba2, Gipc2, Btbd2, Rps11, Fth1, Eif4e2, Wdfy1, Btf3, Stard7, Rnf5, Aifm1, Psmd4, Rbis, Dusp2, Herpud1, Fam120a, Arl8b, Rpl6, Esd, Mrpl15, Msmo1, Gclc, Mrps35, Cryab,
Rab3ip, Igsf11, Cfl1, Scoc, Coa5, Tgm2, Rida, Sult1c2a, Fuom, Ggh, Gclm, Mrps23, Cisd2, Serf2, Coprs, Ube2j2, Ucp1, Mrps18b, Araf, Gstt3, Mrps16, Dusp7, Rpl29, Tubb4b, Wdr1,
Atp5f1d, Psmb4, Nlrp6, Ndufb11, RGD1561181, Pum2, LOC302085, Tsc22d3, Acss2, Prph, Cxcl12, Mrps18a, Ltbp4, Rbm8a, Cndp1, Rnf10, Fbxo9, Gucy1b2, Pacc1, Flna, Eps8, Banf1, Hao2, Nr2f2, Msrb1,
Ndufa5, C5h1orf210, Sparc, Pfdn1, Galm, Cycs, Cuta, Cotl1, Bkgd, Cryz, Selenof, Cpq, Cyp4a8, Kmo, Agrn, Krt7, Psmd2, Eif3a, Cstb, Chchd3, Ppp1ca, Mrps12, Sdhd, Pgk1, Micos10,
Tns1, Palm2akap2, Ndufb5, Rhoa, Atp5f1a, Slc22a18, Ldhb, Tmem205, Psma4, Dcxr, Txn1, Pecr, Nudt4, Fmo3, Snrpb, Crtap, Uqcc2, Atp6v1c1, Kmt2b, Grhpr, Ugp2, Tln2, Col6a3, Mdh2, Galnt11,
Nnt, Snx6, Akr1a1, Acat1, Ctsh, Rnls, Gatm, Samm50, Per1, Adss2, Col4a5, Mrpl17, Acsm2, Cops9, Wbp2, Gpha2, Glod5, Pcca, Trappc1, Septin4, Mrpl45, Aqp7, LOC685548, Arl2bp, Fbln5,
Ndufaf7, Mrpl53, Pcolce, Chmp5, Oxa1l, Prxl2b, Calml4, Katnbl1, Pgap6, Vps51, Sccpdh, Ndufs7, Mxd4, Kgd4, Tagln, Muc17, Nudt16l1, Cops6, Pcbp1, Lage3, Perp, Ninj1, Dnaja2, Rarres2, UGT1A6,
Mrpl16, Tbca, Selenop, Paxx, Rpl23, Psph, Nek9, Mrpl32, Atp5f1c, Trappc2, Calb1, C13h1orf115, Alb, Nap1l4, Fmo1, Arpc1a, Tsku, Taldo1, Kcna2, Park7, Rps19, Ceacam9, Cd63, Ehd1, Nfib,
Eef1g, Tsc22d4, Gspt1, Higd2a, Dnpep, Atp6v0e2, Fads1, Mrpl43, Nit2, Ncbp1, Ppp1r12c, Cept1, Tagln2, Plac8, Ndufb8, Ccn2, Folr1, Hspa5, Atp6ap2, Zfp541, Nr0b2, Gdi2, Atp1b1, Uqcrh, Sdhb,
Uqcrc2, Dus1l, Akr7a3, Cggbp1, Slc25a30, Prdx1, Eif2s2, Gstp1, Anapc5, Hmgn1, Slc6a8, Nsmaf, Igfbp5, Iah1, Apoe, Dpp7, Tmem256, Snw1, Prdx2, LOC690109, Proc, Ppp1r1a, Lyz2, Ndufaf8

Gene list: Amikacin-160 mg/kg in Saline-Rat-Kidney-5d
